Organism: Mus musculus
Source: Enrichr library HDSigDB Mouse 2021
Set type: gene signatures collected for Huntington's disease research
Resource: https://www.hdinhd.org/

Genes (786):
Aass, Abcg4, Abhd10, Abhd16a, Abi2, Acaa2, Acadl, Acat2, Acbd6, Ache, Acp1, Acsl6, Acta2, Actc1, Actg2, Actn1, Actn4, Actr3b, Acvr1c, Adam17, Adam9, Adap1, Adck1, Adcy3, Adcy5,
Add1, Add2, Adgrb3, Adgre1, Adk, Agap1, Agfg1, Ahsa1, Akap1, Akap13, Akap7, Akap8, Akap8l, Aldh7a1, Aldoa, Alg12, Alg2, Alg8, Ambp, Anapc7, Ank2, Ankrd13a, Ankrd34a, Ankrd40, Ankrd63,
Ap2a2, Apoa2, Apoe, App, Appl1, Aprt, Arf5, Arfgap2, Arfip2, Arhgap26, Arhgap31, Arhgap9, Arhgdia, Arhgdib, Arhgef2, Armc1, Armc6, Armcx2, Arpc3, Arpp19, Arrb1, Aspscr1, Asrgl1, Astn1, Atat1,
Atcay, Atf2, Atl3, Atp1b2, Atp6v0a1, Atp6v0a4, Atp6v0c, Atp6v0d2, Atp6v1a, Atp6v1b1, Atp6v1b2, Aup1, B2m, B3glct, Bad, Bag6, Bcan, Bcas2, Bckdhb, Bcl2l13, Bclaf3, Bcs1l, Bid, Bola1, Bpnt1,
Bri3bp, Brinp1, Bsdc1, Btbd8, Cacna2d2, Cacng2, Cacng3, Cacng8, Cadm2, Cadm4, Camk2b, Camk2d, Camkk2, Camta2, Capza2, Capzb, Carhsp1, Caskin1, Cbs, Ccdc134, Ccdc187, Ccdc51, Cck, Ccsap, Cct6b,
Ccz1, Cd14, Cd320, Cd81, Cdc42, Cdc42ep1, Cdc42se2, Cdh13, Cdh8, Cdr2l, Cds2, Cebpz, Celsr2, Cep128, Cers2, Cfap36, Cfhr4, Chmp6, Chpt1, Ciapin1, Clstn1, Cog6, Commd1, Cope, Cops4,
Coq3, Coro7, Cox17, Cox5a, Cox6a1, Cox7b, Cplx1, Crabp1, Cracdl, Crk, Crmp1, Cryz, Csmd3, Csnk2a1, Ctbp1, Ctnnd2, Ctsb, Ctsc, Cuta, Cux1, Cx3cl1, Cyb5r1, Cyld, Cyp4x1, Cyria,
Dag1, Dapk2, Dazap1, Dbi, Dbn1, Dbnl, Dct, Dctn1, Dctn4, Ddc, Ddx1, Dgkb, Dgkh, Dgkz, Dhcr7, Dhrs13, Diras2, Dlg1, Dlgap4, Dnaja1, Dnaja3, Dnm1l, Dnm2, Dnttip2, Doc2a,
Dpysl3, Dpysl4, Dpysl5, Dr1, Drd1, Dusp3, Dync1i2, Eef1d, Efnb2, Ehd3, Eif1, Eif2ak2, Eif3c, Eif3e, Eif4a1, Eif4a3l1, Eif4ebp2, Eif4h, Elf3, Elmo3, Elmod1, Entpd3, Entpd7, Epb41l1, Epg5,
Epha4, Ephb3, Ergic1, Erp44, Esd, Ethe1, Evi2a, Exoc1, Exog, Fabp5, Faf2, Fam120c, Fam162a, Fam171a2, Fam184a, Fam234b, Fbl, Fbxl16, Fbxl2, Fbxo3, Fbxo42, Fech, Fgb, Fgfr1, Fgr,
Fhl2, Fibcd1, Fibp, Fig4, Fkbp14, Fkbp3, Fmn2, Fsd1, Fundc1, G3bp1, Gabarapl1, Gabrb3, Gad1, Gad2, Gatad2b, Gatb, Gda, Gdap1, Gdap1l1, Gdi1, Gdpd5, Gemin5, Get1, Gfra2, Ggt1,
Gigyf2, Gldc, Glt6d1, Gnal, Gnb2, Gnb4, Gng4, Gpam, Gpr158, Grid1, Gripap1, Grn, Grsf1, Gsn, Gspt1, Gss, Gstk1, Gstm5, Gtf3c2, Guk1, H2ac19, H2ac20, H2ax, Hace1, Hagh,
Hbp1, Hddc2, Hebp1, Hecw1, Hip1r, Hmbox1, Hmgb1, Hnrnpa1, Hnrnpa2b1, Hnrnpa3, Hnrnph2, Homer1, Homer2, Hpcal4, Hrh3, Hsbp1, Hsd17b4, Htra2, Huwe1, Icam5, Idh3g, Ift81, Igf2bp1, Igsf5, Igsf8,
Ilrun, Immt, Inava, Ino80, Insr, Ints3, Ip6k1, Iqsec1, Irf5, Isy1, Itga7, Itpk1, Itsn1, Jpt1, Jtb, Kazn, Kcnab2, Kcnb1, Kcnd2, Kcnj2, Kcnt1, Kctd1, Kctd12, Kif16b, Kif21a,
Kif7, Klhdc3, Klhl6, Kpna1, Kpna6, L1cam, Lamp5, Lamtor5, Letmd1, Lhfpl4, Lingo3, Llgl1, Lmbrd1, Lpar1, Lrfn4, Lrp12, Lrrc7, Lrrtm4, Lsm14a, Luzp1, Lxn, Lypla2, Lzts1, Lzts3, Madd,
Magi1, Magi2, Maip1, Man2b2, Map2, Map4k2, Mapk8, Mapre2, Mapt, Marchf5, Marf1, Mavs, Mboat7, Mbp, Mcc, Mcee, Mcmbp, Mecp2, Med25, Memo1, Mff, Mgat4b, Mgll, Mia2, Micos13,
Mindy1, Mindy2, Mlf2, Mpi, Mpp2, Mrpl10, mt-Co1, mt-Co3, Mtmr1, Mtpap, Mtx2, Mvd, Myef2l, Myh10, Myh6, Myl3, Myl4, Myo1b, Myo5a, Mypop, N4bp2, Nadk2, Nasp, Naxd, Nbeal1,
Ncan, Ncdn, Nckap1, Ncln, Ndrg4, Ndufa10, Ndufa11, Ndufa9, Ndufaf2, Ndufaf3, Ndufaf8, Ndufb4, Ndufb7, Ndufs3, Ndufs7, Ndufv1, Ndufv2, Necab2, Necap1, Nek1, Neu1, Nfix, Nfyc, Ngef, Nhsl2,
Nin, Nisch, Nit1, Nlgn2, Nlgn3, Nme3, Nmt1, Nolc1, Nos1, Nr2c2, Nr2e1, Nrde2, Nrgn, Nrip2, Nrxn2, Nsdhl, Nsg2, Nt5c, Ntrk2, Nudt3, Nup35, Oat, Odc1, Ogdh, Ogfrl1,
Osbp, Osbpl11, Osgep, Otud6b, Oxa1l, P3h4, P4ha1, Pabpn1, Pabpn1l, Papss2, Pbx1, Pcbp4, Pcdhga8, Pcdhgc5, Pclo, Pcp4, Pcsk1n, Pcyt2, Pdcd6, Pde10a, Pde12, Pde1b, Pdlim1, Pdxk, Pdxp,
Pdzd2, Pelo, Pfkl, Pgam2, Pgd, Pgghg, Phactr4, Phip, Phyhip, Phyhipl, Pick1, Piezo1, Pip5k1c, Pitpnb, Pkia, Plau, Plcb1, Pmpca, Pmpcb, Pnp, Poli, Polr1c, Pomgnt2, Ppfia2, Ppm1a,
Ppp1ca, Ppp1cc, Ppp1r13b, Ppp1r14a, Ppp1r16a, Ppp1r17, Ppp1r1a, Ppp1r2, Ppp1r7, Ppp1r9a, Ppp2r2a, Ppp2r2c, Ppp2r2d, Ppp2r5d, Ppp3ca, Ppp6c, Ppp6r1, Ppp6r2, Prdx4, Prickle2, Prmt9, Prorp, Prps1l1, Prr14l, Psmb1,
Psmd7, Psph, Ptgfrn, Ptn, Ptpn5, Ptprd, Ptprf, Ptprn, Pus7, Rab11a, Rab11fip5, Rab3gap1, Rab9b, Rabepk, Rabif, Rac3, Ranbp10, Rap1a, Rap2c, Rasal1, Rasd2, Rasgrp2, Rb1cc1, Rbbp9, Rbfox2,
Rbm10, Rbm14, Rbx1, Relch, Rell2, Rhbdf2, Rhot1, Ric1, Rims1, Rmdn3, Rnf214, Rph3a, Rpl10-ps3, Rpl10l, Rpl13, Rpl3, Rpl30, Rpl37a, Rpl5, Rpl8, Rpl9, Rpn2, Rpp40, Rps5, Rraga,
Rragd, Rsl1d1, Rtn4, Rusf1, Ryr3, S100a10, S100b, Samm50, Sbf1, Scamp3, Scoc, Scube3, Sdc3, Sec13, Seh1l, Sel1l, Sema4a, Serpinc1, Setd7, Sez6, Sf1, Sf3b2, Sfpq, Sfxn1, Sfxn3,
Sfxn5, Sh3pxd2a, Shank3, Shisa7, Sidt1, Sin3b, Sirpa, Sirt2, Slc10a4, Slc17a2, Slc17a6, Slc17a8, Slc1a2, Slc24a2, Slc25a10, Slc25a46, Slc25a51, Slc30a5, Slc4a10, Slc4a4, Slc5a7, Slc6a7, Slc7a3, Slc8a2, Slirp,
Smap2, Smarcc1, Smim1, Smpdl3b, Smug1, Snap91, Sncb, Snrnp40, Snrpa1, Snrpg, Snx4, Sos2, Spag9, Speg, Spg21, Spns1, Spock1, Spout1, Sptan1, Sptbn2, Sptbn5, Sra1, Srm, Ssbp1, Stard7,
Stau2, Stim2, Stk32c, Stoml2, Stox2, Strn, Strn3, Stx1a, Stxbp2, Stxbp5, Suox, Syngap1, Synpo, Synpo2, Syt17, Syvn1, Tacr1, Taok1, Tap2, Tapt1, Tbc1d10b, Tbcel, Tbrg4, Tcaim, Tcf25,
Tchp, Tctn3, Tent4b, Tfap2c, Tgfbr1, Thra, Thtpa, Tiprl, Tlcd3b, Tle5, Tlr7, Tlr8, Tmcc2, Tmco1, Tmed7, Tmem11, Tmem121b, Tmem163, Tmem19, Tmem256, Tmem38a, Tmem41b, Tmem9b, Tmpo, Tnnc2,
Tnpo3, Tom1, Tom1l2, Tpd52l2, Tph2, Tpm1, Trap1, Trappc13, Trappc2b, Trim9, Trmt61a, Tsc22d1, Tsku, Tspan18, Tspan2, Tspyl4, Ttc21b, Ttc3, Ttyh3, Tubb3, Tubb4a, Twf2, Txlng, Txn2, Tyms,
Ube2b, Ube2d1, Ube2d3, Ube2i, Ube2l3, Ubqln2, Ubxn6, Ulk3, Uqcrc1, Uqcrq, Utp15, Vapa, Vat1l, Vcpkmt, Vgf, Vps25, Vps26a, Vps51, Vrk1, Vti1a, Wasf3, Wdr33, Wdr37, Wdr5, Wdr54,
Wdr81, Wdr82, Wipf3, Wwp1, Xaf1, Xylb, Yap1, Ydjc, Yif1a, Yrdc, Zdhhc17

Gene set: Down-regulated Soluble Proteins In Striatum Of 8 Wk R6/2 Mice PXD004973
